# CDX2

Organism: Homo sapiens
Source: Harmonizome dataset LINCS L1000 CMAP CRISPR Knockout Consensus Signatures
Set type: gene perturbation
Association: gene-gene associations by differential expression of gene A following perturbation of gene B
Measurement: gene expression by L1000 assay

caudal type homeobox 2. This gene is a member of the caudal-related homeobox transcription factor gene family. The encoded protein is a major regulator of intestine-specific genes involved in cell growth an differentiation. This protein also plays a role in early embryonic development of the intestinal tract. Aberrant expression of this gene is associated with intestinal inflammation and tumorigenesis. [provided by RefSeq, Jan 2012] (NCBI Entrez Gene Database, 1045)

Increased expression (248):
VEGFA, TRIB2, IDO1, APOBEC3G, CDC42EP3, COPS7A, PEG10, RRAGA, WT1, ENO2, CD9, LPAR6, GALNT1, LEF1, TMEM158, NBL1, GCLC, PDGFC, ACP3, GPR88, COL9A2, CXCL13, XCL1, IL2RB, CXCL10,
CADM1, SPEN, PTK2B, CXCL11, PTGS2, BASP1, PIR, EFNB2, LGALS2, RORA, KLK2, PAN2, P4HA1, ALOX5, MPPED2, BCHE, CLEC10A, MTMR2, RNPS1, IGFBP1, HS2ST1, TGFBI, RPS6KC1, SIDT2, RERE,
SMG7, RNF167, IGSF6, RAB6A, KLK3, NPC2, CCL5, VCAM1, DDX47, GZMA, SMAD7, CLGN, MEIS2, TRIM13, IL10RA, EPHA4, PAEP, SMURF2, SUN1, RAB20, MICAL2, GPR65, SLC14A1, IPO13, CTNND1,
EPS8, ENC1, MLF2, PPT1, TAX1BP3, CUX2, GLUD1, KRAS, ELOVL5, CREB1, TIMM22, KIF5B, YME1L1, IFI44, NOTCH2, G3BP2, TASP1, CD86, BCAT2, KMO, GPR183, PDLIM4, JAG1, GSAP, PHACTR1,
PLEKHB2, MAPK1, ZNF266, HIC2, CXCL9, ARG2, DAPK1, RXRA, CCL20, DPP4, ACSL3, FGL2, CHKB, DENND2B, PICALM, FCGR2B, GZMK, KCNMA1, TFAM, ARHGEF12, UGT2A3, AKR7A2, CRYBG1, IFNG, ABCC4,
TUG1, KYNU, RASA1, PCP4, TLK2, PFKP, TTC3, FGR, ITGB1, TKTL1, CCN3, SNX10, PRKCA, CCR2, GIMAP6, HMGN4, TPSAB1, AGRN, APOBEC3B, ATP2C1, SERPINA1, ARFGAP3, LYN, SLC3A1, CTH,
FCER1G, CRYL1, PSPH, DNM1L, SCO2, CDC20, NPTN, ABL1, BTN3A1, SOAT1, MYO5A, EBAG9, TCIRG1, ALG6, PFN2, GGA1, GNLY, NUMA1, GTPBP1, SLC2A3, GPR18, FOLH1B, ZMYM2, PLOD2, ZBTB10,
PAK1IP1, SEC23A, PSME4, BTN3A3, TMEM184B, SLC25A16, PPP3CB, OPN3, SH3BGRL, LGR5, DCT, ARPP19, ATXN10, GRSF1, WDR41, PLAAT4, M6PR, ANXA4, CLEC7A, CCDC88A, TFEC, TARP, METAP1, RIT1, PBLD,
PXN, RPS5, STK38L, TPI1, PKM, IFI44L, SSX1, NCKAP1, GLIPR1, ZDHHC4, MIOS, SERPINI1, MAD1L1, IL18RAP, BMI1, IL7, INSL3, CD46, TBL1X, NISCH, SLC34A1, MPRIP, CNN3, STAM, PMEPA1,
SMARCA4, PRF1, USP48, NEK3, WNT5B, CREBL2, PPP1R11, BCAS3, TMEM14A, DNAJB14, ANKMY2, CTBS, RGS1, RAD17, KLRF1, CMAHP, KDELR2, GZMH, KCNN2, APOC1, GNMT, CCNA1, CD7

Decreased expression (250):
MAP7 EEF1A2 CLU CXCL14 CXCL12 CEACAM5 S100A7 S100P HBB TFF1 CA2 TCN1 FABP4 CRYAB HSPB8 STXBP2 GAS1 DCN ABLIM1 SFRP1 MMP3 CLTB NFATC3 MGLL MFAP5
FHL1 MAB21L2 NEBL RELN SPRR1A LAMA2 SYT1 STAT3 FBLN5 EIF2S3 AKAP8 SCGB2A2 SERPINB5 TFF3 CHGB SLPI DSG3 MT1X HOPX CYB5R2 S100A8 MT1F RETREG1 KRT23 RASSF2
PSAT1 STMN2 S100A9 CYBA IFRD2 KLK10 GNAI1 CFD ITIH5 MTUS1 LYZ NNMT CASP2 WASHC4 CFH SSBP2 PIP CCN2 PDGFRL HOXC6 INSR COQ8A CTSG RET MYBL2
EGR3 GLTP LMO2 C1S L1CAM SPRR2B SPRR3 CARMIL1 MT1H OPHN1 EIF5A SCGB1D2 FBLN2 PI3 ADH1B MKNK2 GATM LY6D ESRP1 RHCG ASCL1 ACKR3 CD36 CEACAM6 SPINK5
COL14A1 SLC12A2 LRRN3 PPL TWF2 THBS4 RASA4 OLFM1 SPRR1B FKBP5 ECM1 AREG BMP4 DEFB1 COX7A1 SELENOP LMCD1 TPM2 BEX1 CHRDL1 ELANE SERPINB4 SVEP1 APOD SERPING1
HSPB1 PRPH DAXX ITGA6 SYBU PLSCR4 RUVBL1 NQO2 MEN1 CLIC5 RGS5 FSTL1 PADI2 NTRK2 IMPA2 MT1HL1 SPINK2 PEBP1 C1R PLIN3 KLF6 LCP1 PCOLCE MFAP4 MPO
ACTA2 LIMCH1 DKK1 SYNM MYBPC1 ANXA1 RHOF OXTR PTGES ATP10B CSTA CALML5 KLK7 TFAP2C EDN3 AKR1B10 MT1E PDZK1IP1 S100A12 TRIM16 SEL1L3 ISG20 TENT5A PSMC3 HSPA2
HTATIP2 ATP1A2 TNNC1 DNAJC6 LCN2 ADRA2A PRDX2 EIF4EBP1 DEFB4A RAB11FIP1 ETFB COX5A CRK STOM SCGB2A1 ZNF185 FABP7 AHNAK2 GULP1 GREM1 TCTN2 TESC TPD52L1 NUTF2 SCD5
APLP1 CCNA2 TPPP3 SLC31A2 MEOX2 SORBS3 C3 GSTP1 TNNT1 NOLC1 ASF1B RRAGD KLK6 SRPX CLC GUSBP3 ZMAT3 COLEC11 SERPINB3 BMP7 NR3C1 LAMP5 FABP5 COL15A1 PLPP2
PAPPA ADGRG6 PDE4B PERP AOX1 BMP6 COX6B1 ABCA8 CD82 TRH BAG1 RBBP4 THBS2 POLR2I DSG1 ARHGAP29 KLF5 NOVA1 SNCA SNAP25 PAFAH1B3 RAB25 KRT1 KRT20 GPM6B

Link: https://ncbi.nlm.nih.gov/gene/1045
